Set: Uncovers Synergistic Lupus Nephritis GSE153021 4
Species: Mus musculus
Database: Enrichr library RNAseq Automatic GEO Signatures Mouse
Study: GSE153021
Set type: genes differentially expressed between conditions of a GEO RNA-seq study

Up-regulated or higher (250):
1500011B03Rik, 1700067K01Rik, 2610028H24Rik, 4930431P19Rik, 5730596B20Rik, 5830454E08Rik, AA986860, Abcc1, Acvr1b, Adcy1, Adgrl1, Ankrd37, Arhgap28, Arhgap31, Arhgef33, Arhgef37, Arrdc1, Arrdc2, Arrdc3, Asap2, Asic1, Atp2c2, Atp6v1g3, B330016D10Rik, Bicdl1,
Bmf, C1qtnf4, C77370, Castor1, Castor2, Casz1, Ccdc92b, Cd59b, Cdc50b, Cdkn1b, Cdkn1c, Cdr2, Ces1e, Cfap52, Cimip2b, Clcnkb, Cldn11, Crb2, Crim1, Cspg5, Cyp26b1, Cyp2c38, Ddn, Dhrs3, Dscaml1,
Dusp1, Dynlt2a2, Efna1, Egln3, Ehf, Emb, Epcam, Epn3, Esam, Esrp1, Faah, Fam243, Fam78b, Fbxo40, Fgfr2, Fkbp5, Fmo3, Foxc1, Foxo3, Frat1, Frmd4b, G6pc1, Gabra4, Galnt18, Ghrhr,
Glt28d2, Gm10221, Gm11408, Gm11847, Gm12009, Gm15163, Gm15387, Gm16071, Gm16581, Gm2420, Gm26712, Gm2810, Gm44973, Gm4518, GM45233, Gm4994, Gm9392, Gm9958, Grhl2, Hepacam2, Hmgb1-ps2, Hmx3, Homez, Hoxb3, Hoxd9,
Hpdl, Hrh1, Hspb7, Igdcc3, Ighv1-4, Ighv1-61, Ighv10-1, Ighv5-9, Ighv5-9-1, Igkv1-135, Igkv19-93, Igkv3-12, Igkv6-20, Il11ra2, Ildr1, Jcad, Kank3, Kcna3, Kcnip2, Kifc3, Kit, Klf1, Klf13, Klhl14, Lgals4,
Lgr5, Lmbr1l, Lmx1b, Lratd1, Lrrc45, Lrrc56, Luzp2, Map2k6, Map3k5, Map4k3, Mapk15, Marchf10, Mcf2l, Mcoln3, Mettl17, Mfsd6l, Mrps6, Mtcl1, Mycn, Myo3b, Myom2, Myzap, Narf, Nbea, Nbeal2,
Nek8, Nell2, Nhsl1, Nptx1, Nqo1, Nrbp2, Ntn4, Ocstamp, Pappa2, Patz1, Pcsk4, Pgap3, Phospho1, Pithd1, Pitpnm3, Plagl1, Plekhg1, Pmvk, Polr3e, Ppara, Ppp2r3a, Prdm16, Prob1, Prrt1b, Ptprb,
Ptpro, Ptprr, Ptpru, Tns1, Qrfp, Rab3gap1, Rabep2, Rad54l2, Rapgef1, Rassf10, Rassf7, Rassf9, Rcan2, Rcor2, Reep6, Rfx4, Rgs11, Rnf170, RP23-74O12.6, Scel, Sec14l1, Sema3e, Sesn2, Sh3rf1, Shroom4,
Sim2, Sirt7, Slc23a3, Slc25a29, Slc26a8, Slc2a1, Slc38a4, Slc38a6, Slc4a8, Slc6a6, Slit2, Smim5, Smyd1, Sox17, Sparcl1, Spata2l, Spns3, Sptbn2, Srgap3, Stk39, Sult1b1, Szt2, Tbc1d4, Tfap2b, Thra,
Thsd7a, Tiam1, Tmem213, Tmprss2, Tnfrsf21, Tnk1, Tpmt, Trmu, Trp53bp2, Trpm1, Tshr, Tstd1, Ttll11, Ttpa, Ufsp1, Ugt8a, Usp54, Wdr27, Wnt8b, Wt1, Zbtb16, Zfp512b, Zfp523, Zfp551, Zhx3

Down-regulated or lower (250):
1700066M21Rik, Abcg3, AC182748.3, Acsf2, Adamdec1, Adap2, Adcy3, Adgrd1, Akr1c18, Aldh1a2, Ano5, Arhgef6, Asap3, Atf4, Atp1a4, B230217C12Rik, Bank1, BC094916, Bcl2a1d, Bdnf, Btla, C1ra, C2, C6, Calhm6,
Card11, Cass4, Ccl11, Ccl3, Ccl6, Ccl8, Cd180, Cd22, Cd248, Cd4, Cd5l, Cd83, Cdc34, Cdk5r1, Cebpa, Chp2, Ciao2b, Ciita, Cish, Clec2d, Clec2i, Clec9a, Clmb, Clmp, Cntn3,
Col14a1, Comt, Cpap, Csprs, Ctns, Ctrl, Cxcl9, Cxcr3, Cyria, Dcaf12l1, Ddr2, Depdc1b, Dkk2, Dnajb1, Dnajb4, Dpp7, Dpt, Dtx3l, Dusp6, Efs, Evi2a, Evi2b, F2rl2, Fam163a, Fam53c,
Fap, Fbln5, Fgf7, Fhl2, Flt3, Gbp2, Gbp6, Gbp7, Gcsam, Gdf10, Gimap8, Gm10045, Gm10154, Gm10157, Gm11331, Gm12346, Gm15793, Gm2619, Gm43064, Gm43802, Gm44503, Gm4924, Gm4962, Gm5575, Gm8741,
Gm9062, Gnao1, Gng11, Gng8, Gngt2, Gpr141b, Gpr88, Gucy1a1, Gucy1a2, Gucy1b1, H2-Ab1, H2-DMa, H2-DMb2, H2-Ea, Hadhb-ps, Hdac9, Hmgn2-ps, Hmox1, Hoxc10, Hycc1, Idnk, Ifi205, Ifi47, Ifnar2, Igdcc4,
Igkv3-4, Igkv4-74, Igsf10, Ihh, Ikzf3, Il10rb, Il18bp, Il1b, Insyn2b, Irf1, Irf6, Irf8, Irgm2, Islr, Itga8, Kcnk3, Klk1b9, Lama2, Lats2, Loxl3, Lrrc36, Map7d3, Mdk, Med21, Hgf,
Mettl24, Mfsd12, Mix23, Mogat1, Mogat2, Mylk4, Naaa, Nefl, Nid1, Nkd1, Nnat, Nppa, Nxpe5, Ogn, Olfml3, P3h3, Parp10, Parp3, Parp9, Pcdh18, Pcdh7, Pcdhb16, Pcdhb5, Pcdhb8, Pcdhga9,
Pcdhgc3, Pdgfrb, Pi16, Plaat1, Plcxd2, Podnl1, Pon3, Pparg, Prelp, Prlr, Proca1, Psme1, Psme2, Pygo1, Rab11b-ps2, Rbx1-ps, Rcan1, Rnf139, Rnf19b, RP24-447D19.3, Rpia, Rpl13-ps6, Rpusd4, Rrs1, Scn7a,
Sectm1a, Septin3, Serpina10, Sertad4, Sfrp4, Sh3bp2, Sirpa, Slamf7, Slc20a1, Slc60a2-ps1, Slfn5, Snx16, Socs1, Srf, Srpx2, St6galnac5, Stat2, Svep1, Svop, Synpo2, Tada1, Tapbpl, Tceal1, Thsd7b, Ticam2,
Tmem140, Tmem169, Tmem181c-ps, Tnfaip8l3, Tnfsf14, Tprn, Treml4, Trgc4, Trim13, Ubash3b, Vegfd, Vxn, Washc4, Wdr86, Wfdc17, Xkr9, Zeb2, Zfp142, Zfp655, Zfp809, Zfp810, Zfp853, Zfp968-ps, Zik1, Zup1
